Gene list: Mir-Clip Lincrna H19-Mir-106A Iv GSE62679 1
Species: Homo sapiens
Database: Enrichr library RNAseq Automatic GEO Signatures Human
Study: GSE62679
Set type: genes differentially expressed between conditions of a GEO RNA-seq study

Up-regulated or higher (250):
GK, MSANTD3-TMEFF1, C1GALT1C1, CXCL3, IL32, VPS4B, SAMTOR, TNFAIP6, MEOX2, B4GALT1, LUC7L2, PDE1C, TRIM37, VPS51, RBM42, ARL6IP6, CIAO2A, RANBP3, RBM18, TMX2P1, PHGDH, SDC4, PDE7B, EIF3J, RP11-73M18.2,
CSTPP1, MORC2, SNURF, THBS1, RSBN1L, MRE11, AC010970.2, LARP1, BDKRB1, FABP5, IFT57, MIER3, BYSL, GTF2IP12, RASA2, POGLUT1, PRKAB1, TNIP1, RPS4X, CZIB, LRRC8C, PMS2P4, BCL2A1, PPP4R4, NCBP3,
CD274, SLC4A4, RP11-686D22.7, SIPA1L3, PALM2AKAP2, MCMBP, ARMCX4, GJA1, HIVEP2, TAF1D, FST, IL10RB, UTY, WNT5A, SLC35E2B, MYG1, RBM47, RASIP1, PTPN22, TTLL4, LIMCH1, FBLN1, IL11, KRAS, HINT3,
PAX8, AC019097.7, SPIN2B, WDFY1, RSPO3, BRMS1L, KCNK2, ARPC4-TTLL3, STEAP1B, IFI44, ANAPC15, RFWD3, CENPH, SNAPC3, HSPA1B, RPL23AP2, RLIG1, FKBP1A, SACK1A, PARP1, BEX1, STARD4, SLC39A10, SNRPGP2, C17orf58,
ATP11A, LRRC37A2, EEF1AKMT1, PDLIM1, FANCC, SLC7A2, RABEP2, RP4-777O23.3, TCEAL3, TNRC6A, GFPT2, NAMPTP1, BTBD1, TWIST2, AHCYL2, ABL1, ADCY4, ISCU, AASDHPPT, NRP2, SLC8A1, KHDRBS1, ALX1, PMS2P10, FHOD3,
PTGES, WDR74, ST3GAL6, MRAS, TMEM209, TMX4, TRPA1, GBP1, ADGRA3, SPECC1L-ADORA2A, MAF1, MUC16, IL1B, NXT2, RAC2, PRR14L, MARCHF3, CCT8, PID1, RAB14, MTHFD1L, KRT8, LSM6, HAUS4, ADIPOR2,
NEGR1, PCSK5, EMG1, WWTR1, GTF2H2C, PDE4B, ACAA1, RNF144B, PYCR2, DHTKD1, IL17D, PPTC7, TNRC6B, RPL22L1, SDF2L1, CDH11, GPHN, PACSIN2, IL1A, CAV2, HAS1, TFPT, CMAHP, FAM228B, MRPL51,
MT-ND1, GNL3L, EPN2, LTBP1, HEY1, SNRPG, LRRC75A, ANO4, FOLR1, CLIP2, YAF2, FYN, YWHAE, RP11-371A22.1, LETMD1, SLC25A24, PPP1R3C, RPIA, PBX1, AC098614.2, PDE4D, ARHGEF40, FCGR2A, GORAB, CCDC59,
RP11-574K11.31, MYBL1, TCEAL7, GTF3C4, MED6, SH3D19, GBP2, TRNP1, AMPD2, SLC6A8, NR1D2, SIAE, PAWR, MID1IP1, FLRT3, TENM4, FGF5, KLHL33, SELENBP1, SRPRA, TNFRSF10A, USP50, TJP2, NFKB2, AGGF1,
GRSF1, NRSN1, NBPF15, CXCL8, SERINC4, COXFA4L3, SFT2D2, ZNF496, PTX3, ISY1, HNRNPUL2-BSCL2, RP11-475C16.1, PES1, GOLGA8A, RPS10-NUDT3, MCC, WDR17, LRRN3, DGKE, TRIP10, OLFM1, EPB41L3, SPCS1, PLAT, SLC7A5

Down-regulated or lower (250):
AC104534.3, AC113404.1, ACAT2, ACER3, ADAM10, AL358113.1, ANKRD10, ANKRD13C, ANKRD52, AP3S2, ARHGAP19, ARID4A, ARL5B, ARL8B, ARRDC3, ASAH1, ASAP2, ASPH, ATOSB, ATP10D, ATP5F1D, ATP6V1D, AURKA, BICC1, BMI1,
BMP2K, BPGM, C2CD2, CALM2, CAMK2D, CAP1, CARD10, CBLB, CCDC112, CD46, CDRT4, CEP43, CERK, CFH, CFL1, CH17-264B6.4, CHD9, CLPX, CMTM3, CPEB4, CTDSPL, CYBRD1, CYP2U1, CYP51A1, DARS1,
DENND1B, DICER1, DNAJA1, DNAJB11, DOCK10, DUSP3, DYNC1I2, EBP, EHD1, EHMT1, ELK4, ELL2, ENDOD1, EPRS1, ERCC5, ERRFI1, ETNK1, ETV1, EXOC8, EYA3, F3, FAABTP, FAM133DP, FAM168A, FAM168B,
FAM76B, FBXL17, FBXO21, FERMT2, FMN2, FSCN3, GABRE, GGCT, GHITM, GLUD1P2, GMEB1, GNAQ, GPAM, GPC6, GPCPD1, GSTZ1, GTF2IRD2B, GXYLT1, HERC2P2, HIPK1, HOMER1, HSD17B7, HSP90AA6P, HTATSF1, HTRA3,
INTS2, ITPKC, ITPRIPL2, JAK1, JUN, KCNE4, KCNJ2, KCNJ3, KDM7A, KLC1, KLF13, LACTB, LEPROTL1, LIMS1, LIMS3, LIN7C, LPAR4, LPIN1, LRIG3, LRRC17, LSG1, LSM1, LSM4, LYSMD3, LYST,
MAGED4B, MAP3K7, MBNL2, MESD, MIA2, MRPL21, MRPL49, MTFR1, MTRNR2L10, MTRNR2L4, MTRNR2L8, NAA30, NEDD4, NENF, NPTX2, PDE7A, PEDS1, PGM2L1, PHTF1, PMS2P6, PNPLA8, POMK, PPA2, PPIP5K2, PRADC1,
PRKAA1, PRSS23, PSCA, PTP4A2, PUDP, PWP1, QDPR, R3HCC1L, RAB12, RAB21, RAB5B, RALGPS2, RASSF8, RBM26, RCN1P2, RCOR1, REST, RGS2, RMND5A, RP11-468E2.2, RP13-977J11.5, RPL11, RPL21, RPL36A-HNRNPH2, RPL9P8,
RPRD1A, SEC23A, SEL1L3, SELENOI, SERBP1, SESN1, SESN3, SGPP1, SHISA5, SIN3B, SINHCAFP3, SIX4, SLC25A30, SLC25A38, SLC35A2, SLC35F5, SLC35F6, SLC4A7, SLC50A1, SLC7A11, SNTB1, SNTB2, SPECC1L, SQLE, SRGAP2C,
SRP72, SRPX2, SRSF3, SS18, STAM, STAT5A, STIM2, STRIP1, SWAP70, TAOK1, TARBP2, TBC1D4, TFRC, TIMM21, TIMP3, TMED10, TMEM263, TMEM38B, TMEM63A, TMEM65, TMEM87A, TMSB4X, TRAM1, TRIAP1, TRIM39,
TRMT10A, TTK, TVP23B, TVP23C, UAP1L1, UBE2N, UBE2Z, VCL, VMA21, VPS41, VPS54, WASL, WDR37, YBX1, YPEL5, YY1, ZCCHC24, ZDHHC20, ZFP91-CNTF, ZNF226, ZNF542P, ZNF644, ZNF652, ZNF841, ZZEF1
